Organism: Homo sapiens
Source: Harmonizome dataset Carcinogenome Chemical Perturbation Carcinogenicity Signatures
Set type: small molecule perturbation
Association: gene-small molecule perturbation associations by differential expression of gene following small molecule perturbation
Measurement: gene expression by L1000 assay

Increased expression (14):
ABCC5, INTS3, AGL, STAP2, ATP11B, FZD10, EPN2, PPP2R5E, EED, WIF1, STK10, PIH1D1, SPAG4, MCUR1

Decreased expression (21):
- KIF14 (kinesin family member 14)
- NUP85 (nucleoporin 85)
- ITFG1 (integrin alpha FG-GAP repeat containing 1)
- MRPL58 (mitochondrial ribosomal protein L58)
- PCCB (propionyl-CoA carboxylase subunit beta)
- CDK4 (cyclin dependent kinase 4)
- HMG20B (high mobility group 20B)
- ZDHHC6 (zDHHC palmitoyltransferase 6)
- SLC35B1 (solute carrier family 35 member B1)
- KCTD2 (potassium channel tetramerization domain containing 2)
- ATP5PD (ATP synthase peripheral stalk subunit d)
- SUMO4 (small ubiquitin like modifier 4)
- STXBP2 (syntaxin binding protein 2)
- SAP30BP (SAP30 binding protein)
- MRPS7 (mitochondrial ribosomal protein S7)
- GDF15 (growth differentiation factor 15)
- FSTL3 (follistatin like 3)
- ECHS1 (enoyl-CoA hydratase, short chain 1)
- NAT9 (N-acetyltransferase 9)
- JPT1 (Jupiter microtubule associated homolog 1)
- LLGL2 (LLGL scribble cell polarity complex component 2)

Gene list: CRCGN015_MCF10A.WT.HP_24H:B09
(2s)-2-amino-4-(2-aminophenyl)-4-oxobutanoic acid 10.77 um perturbation at 24 h in MCF10A.WT.HP (Carcinogenome)
